Organism: Homo sapiens
Source: Harmonizome dataset Tahoe Therapeutics Tahoe 100M Perturbation Atlas
Set type: drug perturbation
Association: gene-drug perturbation associations by differential expression of gene following drug perturbation
Measurement: gene expression by RNA-seq

Increased expression (100):
- HSP90AB1 (heat shock protein 90 alpha family class B member 1)
- CDH10 (cadherin 10)
- CDH6 (cadherin 6)
- UACA (uveal autoantigen with coiled-coil domains and ankyrin repeats)
- COL5A2 (collagen type V alpha 2 chain)
- PGAP1 (post-GPI attachment to proteins inositol deacylase 1)
- NPM1 (nucleophosmin 1)
- PDGFC (platelet derived growth factor C)
- HNRNPA2B1 (heterogeneous nuclear ribonucleoprotein A2/B1)
- KMT2E (lysine methyltransferase 2E (inactive))
- HDAC9 (histone deacetylase 9)
- PRTG (protogenin)
- LUC7L3 (LUC7 like 3 pre-mRNA splicing factor)
- ADAM9 (ADAM metallopeptidase domain 9)
- HNRNPU (heterogeneous nuclear ribonucleoprotein U)
- EEF1A1 (eukaryotic translation elongation factor 1 alpha 1)
- H1-4 (H1.4 linker histone, cluster member)
- SEMA3A (semaphorin 3A)
- ZNF608 (zinc finger protein 608)
- ZNF292 (zinc finger protein 292)
- QKI (QKI, KH domain containing RNA binding)
- CENPF (centromere protein F)
- HSPD1 (heat shock protein family D (Hsp60) member 1)
- ZEB2 (zinc finger E-box binding homeobox 2)
- MKI67 (marker of proliferation Ki-67)
- DNAJC5 (DnaJ heat shock protein family (Hsp40) member C5)
- POLR2B (RNA polymerase II subunit B)
- ZFAND3 (zinc finger AN1-type containing 3)
- DST (dystonin)
- STAG2 (STAG2 cohesin complex component)
- PEG10 (paternally expressed 10)
- BCLAF1 (BCL2 associated transcription factor 1)
- ARHGAP15 (Rho GTPase activating protein 15)
- SET (SET nuclear proto-oncogene)
- SEMA3C (semaphorin 3C)
- PLPP1 (phospholipid phosphatase 1)
- PTPN11 (protein tyrosine phosphatase non-receptor type 11)
- NFKBIA (NFKB inhibitor alpha)
- SNRNP200 (small nuclear ribonucleoprotein U5 subunit 200)
- CDC73 (cell division cycle 73)
- HMGB2 (high mobility group box 2)
- UBQLN1 (ubiquilin 1)
- PRKDC (protein kinase, DNA-activated, catalytic subunit)
- UTRN (utrophin)
- SP3 (Sp3 transcription factor)
- HNRNPDL (heterogeneous nuclear ribonucleoprotein D like)
- FAM171B (family with sequence similarity 171 member B)
- MTF2 (metal response element binding transcription factor 2)
- EVI5 (ecotropic viral integration site 5)
- BAZ2A (bromodomain adjacent to zinc finger domain 2A)
- PAPOLA (poly(A) polymerase alpha)
- WDR43 (WD repeat domain 43)
- ADGRV1 (adhesion G protein-coupled receptor V1)
- NCOR1 (nuclear receptor corepressor 1)
- BACH2 (BACH transcriptional regulator 2)
- SRP54 (signal recognition particle 54)
- HSP90AA1 (heat shock protein 90 alpha family class A member 1)
- RAPGEF2 (Rap guanine nucleotide exchange factor 2)
- MRPS30 (mitochondrial ribosomal protein S30)
- UBR4 (ubiquitin protein ligase E3 component n-recognin 4)
- SUPT5H (SPT5 homolog, DSIF elongation factor subunit)
- SMARCA1 (SNF2 related chromatin remodeling ATPase 1)
- SAMD4A (sterile alpha motif domain containing 4A)
- TENM3 (teneurin transmembrane protein 3)
- CCNA2 (cyclin A2)
- SYNCRIP (synaptotagmin binding cytoplasmic RNA interacting protein)
- ENAH (ENAH actin regulator)
- RYBP (RING1 and YY1 binding protein)
- ALDH1A1 (aldehyde dehydrogenase 1 family member A1)
- YAP1 (Yes1 associated transcriptional regulator)
- HYCC1 (hyccin PI4KA lipid kinase complex subunit 1)
- USP15 (ubiquitin specific peptidase 15)
- PTK2 (protein tyrosine kinase 2)
- TSC22D2 (TSC22 domain family member 2)
- KIF11 (kinesin family member 11)
- HSPA4 (heat shock protein family A (Hsp70) member 4)
- RTN4 (reticulon 4)
- EPB41L2 (erythrocyte membrane protein band 4.1 like 2)
- ANLN (anillin, actin binding protein)
- MB21D2 (Mab-21 domain containing 2)
- CKAP5 (cytoskeleton associated protein 5)
- HNRNPA1 (heterogeneous nuclear ribonucleoprotein A1)
- USP9X (ubiquitin specific peptidase 9 X-linked)
- DDX3X (DEAD-box helicase 3 X-linked)
- GLS2 (glutaminase 2)
- TRPS1 (transcriptional repressor GATA binding 1)
- CRY1 (cryptochrome circadian regulator 1)
- CLTC (clathrin heavy chain)
- TPR (translocated promoter region, nuclear basket protein)
- USP33 (ubiquitin specific peptidase 33)
- FIGN (fidgetin, microtubule severing factor)
- HADHA (hydroxyacyl-CoA dehydrogenase trifunctional multienzyme complex subunit alpha)
- HNRNPH1 (heterogeneous nuclear ribonucleoprotein H1)
- ILF3 (interleukin enhancer binding factor 3)
- MEF2C (myocyte enhancer factor 2C)
- CNOT4 (CCR4-NOT transcription complex subunit 4)
- CDC50A (cell division cycle 50 P4-ATPase accessory subunit A)
- PCDH18 (protocadherin 18)
- VAPA (VAMP associated protein A)
- ARHGAP21 (Rho GTPase activating protein 21)

Decreased expression (100):
VIM, TMSB10, RPS16, GAPDH, RPL23, RPL35A, PCDH9, WSB1, CTNNA2, ACTG1, SIPA1L3, RPLP1, MARCKS, MDK, RPLP0, RPS6, FTL, RPS27A, TPT1, CTNNA3, FN1, HSPA5, IMMP2L, LOC102724023, IRF2BP2,
PARD3B, SNX6, PFN1, B4GALT5, MRPS6, ZCCHC7, RPS19, ZC3HAV1, MT2A, RPS13, S100A10, ISG15, ZFP36L1, CAVIN1, LRRC4C, NUCKS1, ANXA2, RPL30, HMGA1, GNAS, TXNRD1, RPL37, RPS25, P4HA1, PKM,
MYL12B, ENO1, RPS15, USP34, PARD3, COTL1, UBE2H, TUBA1B, PHIP, FLNB, LMAN1, COL1A2, RPL31, HSPB1, CBFA2T2, RPLP2, NDRG1, RPL34, EEF2, RPS5, RPS4X, MAP1LC3B, HSP90B1, EMP1, CBX3,
CADM2, FBXO17, RPL36, KHDRBS1, RBPJ, RPL37A, RPL36A, ERC2, TMOD3, PDIA3, RACK1, LPP, GPC3, RPS8, DYRK1A, BABAM2, RAD51B, RPS28, DKK1, RPL28, DDIT4, CNRIP1, RPS21, TRIO, FGF13

Gene set: Vismodegib_NCI-H661
Vismodegib perturbation in NCI-H661 cell line (Tahoe Therapeutics)
